Set: KU-C103875
Species: Homo sapiens
Database: Enrichr library LINCS L1000 Chem Pert Consensus Sigs
Set type: genes differentially expressed after treatment with a drug or compound
Resource: https://maayanlab.cloud/sigcom-lincs/#/Download

Up-regulated or higher (243):
ABCC3, ABL1, ACSL5, ACTC1, ACTN4, ADAMTS3, ADD2, ADGRE5, AK1, AKAP8L, ALCAM, ALDH2, ALDH8A1, AMIGO2, AMPD3, ANO1, ARHGEF28, ARMCX2, ARMCX6, ASRGL1, ATP10B, ATP2B2, ATP8A1, BCAS3, BDNF,
BHLHE41, BIK, BMP6, C2CD5, C3, CA12, CA8, CALB1, CAPN6, CAPNS1, CBX3, CCDC47, CCDC86, CCL19, CD320, CDH2, CDO1, CEMIP, CEP135, CFI, CHAC1, CHI3L1, CHL1, CHMP4A, CIAPIN1,
CKS2, CLDN10, COCH, COL1A2, COX6B1, CSF2RB, CTNNA2, CTSW, CXCL5, CYBA, CYP1A2, CYP2E1, CYTL1, DCX, DDX11, DEPTOR, DHFR, DNAJC12, EEF1A2, ELOVL2, ENO2, ENTR1, ESR1, ETV5, F12,
FAM149A, FAR2, FGF13, FOXG1, FPGS, GALNT6, GALNT7, GAP43, GATM, GGH, GOLGA8A, GOLGA8H, GPI, GRAMD4, GRB14, GYPC, HAMP, HAUS5, HERC2, HEY1, HLA-DQA1, HLF, HMGB2, HNRNPUL1, HOXB7,
HOXC10, HOXC6, HOXD1, HP, IFITM1, IFITM2, IFITM3, IFRD2, IGF1, IKBKE, IL2RG, INTS13, ITGA4, ITGB3BP, ITM2A, KCND3, KYNU, LAMP5, LCN2, LECT2, LEFTY1, LGALS3BP, LONP2, LPCAT1, LY75,
MAMLD1, MAOB, MAP1B, MARCKSL1, MET, MFAP3L, MGLL, MMP7, MMP9, MPPED2, MTA1, MTHFD1, MUC1, MUC5B, MYB, MYH11, MYL6B, NDP, NECTIN3, NETO2, NID2, NOX4, NRIP1, NUSAP1, OGDHL,
OPHN1, OXTR, PAN2, PARM1, PDZD8, PENK, PFDN4, PHLDA1, PIEZO1, PIPOX, PKP4, PLEKHB1, PLK2, PLPP2, PLXNA1, POLE3, POLG2, POLR2I, PPP1R9A, PRKCSH, PROM1, PRPF4, PRPS2, PSMD2, PTCH1,
PTGES, PTPRE, PTTG1, PYCARD, QPCT, RAB40B, RBP1, REEP1, RELN, REPIN1, RNASET2, RNH1, RUNX1, S100A11, S100P, SALL1, SATB2, SCD5, SEL1L3, SELPLG, SH3BP4, SHB, SLC12A2, SLC1A4, SLC25A13,
SLC25A37, SLC27A6, SLC39A8, SLC47A1, SLC75A1, SLCO1B3, SMC1A, SMC2, SPATA20, SPP2, STC1, STEAP3, STK39, SULT1C2, TAF10, TARBP1, TCIM, TCN1, TCTA, TDRD12, TESC, TFF1, TFPI2, TGFA, TLK2,
TM9SF3, TMEM176A, TMEM176B, TOX3, TRAF5, TRH, TRIM28, TSEN2, TXNL4B, UCP2, UGT8, VLDLR, WASF1, WFDC2, ZBTB18, ZBTB20, ZNF146, ZYX

Down-regulated or lower (247):
SDC4, TESK1, ATP6V1D, ARHGEF18, COL6A2, LDLR, SDF2L1, RGCC, TBC1D31, STK24, PRKCZ, GDI2, SSR3, CSTA, CST6, MSMO1, DSC2, HEPH, IL1RN, OAT, COL5A2, KCNK3, CD36, CTSK, RNASE6,
TUBB2A, GNA11, PITX1, CHGA, MT1M, DGKA, DLD, COLEC12, FMOD, SCGB1D2, SERPINH1, ZSCAN18, CES2, LMNA, LOX, ARHGAP29, PLPP1, CES1, DSP, ANPEP, RNASE1, PBX1, PDE6D, PAK1, FBLN1,
SH3YL1, MMP19, AADAC, CUL2, RAB25, PEA15, TNNT1, FKBP5, DUSP3, FERMT2, GASK1B, FGG, CRISPLD2, GSTA1, MAGEA3, PGD, MAFB, MARCKS, INSIG1, CLIP1, SUPV3L1, APOA2, MT1X, AHNAK, KRT15,
YME1L1, ME2, ADCY2, BDH2, FBXL12, PDGFA, CHN1, SNAI2, FDFT1, SVIL, TCEA1, DNAJA3, TP53I3, MAGEA6, SLC27A3, APOB, GJA1, SDC1, AHCYL1, ZNF750, ABAT, CLDN7, GLUD1, NGRN, RGS5,
FOSL2, TCF4, PPL, EPS8L1, HMOX1, HBP1, SI, KLK5, ACSL3, VTN, JCHAIN, CYP4B1, APOC3, NEBL, ME1, TDP2, REL, MAPK1, CBX1, PCK1, TMT1A, ILF2, NXN, AKR1B10, TUBA1A,
HSP90AA1, GLUD2, SPARCL1, NLRP2, PFKP, SSBP2, SLC26A2, GCH1, VGLL1, IGFBP5, CNN3, HERPUD1, EPCAM, IL7R, FSTL1, APOA1, EZR, RANBP1, CLEC3B, DNAJB1, RIN2, SERPINI1, KRT5, IKZF1, ALDH6A1,
FKBP1B, SERPINB2, UPP1, IDI1, USP25, GREM1, DHRS11, NQO2, PLA2G2A, TM4SF20, TM4SF5, LMO3, S100A8, DDX1, PRSS3, CRABP2, AUTS2, MRPL49, DUSP14, PEX6, DNMT3A, SCUBE2, HIC2, LGALS2, WAC,
NRGN, FKBP11, HSPA8, ATF3, SEL1L, TSC22D2, RPS4Y1, TGFBR3, CCR7, IDH1, BTG3, HOPX, TOB1, ACOX1, SPARC, PIK3CA, PELI1, AKR1C3, SCGB2A2, PMP22, KLF6, S100A14, KLHL9, TBL1XR1, EIF4G1,
SELENOP, IL2RA, CPA3, COL2A1, DKK3, MYL12B, VCAN, MICAL2, EMP1, NAXD, KRT19, MAPKAPK5, GPC3, CLNS1A, PBX3, MALL, RCAN1, CCDC69, ACSF2, FN1, TBX3, LIMCH1, EPHX2, AGTR1, APOA4,
MDH1, CLCA4, CRCT1, OSBPL11, CD40, EGFL6, TLR4, DNAJB6, MAN2A1, FZD5, S100A9, MGP, CAST, HPCAL1, MEP1A, SPON1, SIX2, CDH1, RBMS1, ADIRF, CHP1, PRDX6
